Gene list: BRD-K88510285_B675700.cdx_HEPG2_6.0_h_0.04_um
Species: Homo sapiens
Database: Harmonizome dataset LINCS L1000 CMAP Signatures of Differentially Expressed Genes for Small Molecules
Set type: small molecule perturbation
Association: gene-small molecule associations by differential expression of gene following small molecule perturbation
Measurement: gene expression by L1000 assay

Increased expression (55):
- HBB (hemoglobin subunit beta)
- CLU (clusterin)
- ADM (adrenomedullin)
- ABHD4 (abhydrolase domain containing 4, N-acyl phospholipase B)
- HLA-DQA1 (major histocompatibility complex, class II, DQ alpha 1)
- FGFR2 (fibroblast growth factor receptor 2)
- SLC2A3 (solute carrier family 2 member 3)
- TRIB3 (tribbles pseudokinase 3)
- FTH1 (ferritin heavy chain 1)
- TLK2 (tousled like kinase 2)
- HSPA6 (heat shock protein family A (Hsp70) member 6)
- ATF3 (activating transcription factor 3)
- STATH (statherin)
- OSER1 (oxidative stress responsive serine rich 1)
- TXNRD1 (thioredoxin reductase 1)
- UFD1 (ubiquitin recognition factor in ER associated degradation 1)
- NR4A2 (nuclear receptor subfamily 4 group A member 2)
- SGK1 (serum/glucocorticoid regulated kinase 1)
- NQO2 (N-ribosyldihydronicotinamide:quinone dehydrogenase 2)
- ASNS (asparagine synthetase (glutamine-hydrolyzing))
- TES (testin LIM domain protein)
- HMOX1 (heme oxygenase 1)
- DDIT3 (DNA damage inducible transcript 3)
- MUC4 (mucin 4, cell surface associated)
- HSP90AB1 (heat shock protein 90 alpha family class B member 1)
- MYOF (myoferlin)
- CD55 (CD55 molecule (Cromer blood group))
- FOSL1 (FOS like 1, AP-1 transcription factor subunit)
- JUN (Jun proto-oncogene, AP-1 transcription factor subunit)
- SLC6A8 (solute carrier family 6 member 8)
- SHB (SH2 domain containing adaptor protein B)
- CDK14 (cyclin dependent kinase 14)
- GABRE (gamma-aminobutyric acid type A receptor subunit epsilon)
- TXNIP (thioredoxin interacting protein)
- SH3YL1 (SH3 and SYLF domain containing 1)
- HSPA9 (heat shock protein family A (Hsp70) member 9)
- HSPH1 (heat shock protein family H (Hsp110) member 1)
- TXNDC9 (thioredoxin domain containing 9)
- 1060P11.3
- FCER1A (Fc epsilon receptor Ia)
- MAFF (MAF bZIP transcription factor F)
- EIF5 (eukaryotic translation initiation factor 5)
- SIK1 (salt inducible kinase 1)
- DUSP1 (dual specificity phosphatase 1)
- SLC7A11 (solute carrier family 7 member 11)
- FOSL2 (FOS like 2, AP-1 transcription factor subunit)
- SOD2 (superoxide dismutase 2)
- CPB1 (carboxypeptidase B1)
- DDIT4 (DNA damage inducible transcript 4)
- CHIC2 (cysteine rich hydrophobic domain 2)
- HERPUD1 (homocysteine inducible ER protein with ubiquitin like domain 1)
- MTHFD2 (methylenetetrahydrofolate dehydrogenase (NADP+ dependent) 2, methenyltetrahydrofolate cyclohydrolase)
- BAG3 (BAG cochaperone 3)
- FASTKD5 (FASTK mitochondrial RNA regulator 5)
- SERPINH1 (serpin family H member 1)

Decreased expression (75):
ABAT, ACTA2, ADD3, ADH1B, ADIRF, AGT, AHCY, B3GNT1, BEX1, CCNF, CKLF, COCH, COX11, CPNE1, CTSC, CXCL14, CYFIP2, DDAH1, DKK1, DKK3, EMP2, F12, FEZ1, FHL1, FKBP1B,
FOLR1, FSTL1, GATM, GPX3, GSTM3, HLF, HP, IER3, IFITM2, IL1RAP, JPT1, KRT19, LAPTM4B, LGALS3BP, LPL, LYPLA1, LYVE1, MARCKSL1, MXRA5, MXRA7, NFIB, NPY, NR2F1, NRN1, PCDH9,
PDLIM2, PEBP1, PLAAT3, PLAT, PLK1, PNMA2, POSTN, PRR7, PRSS3, PXMP2, QPRT, RBP4, RELN, RPS11, SCAND1, SELENOP, SKIC2, SORBS3, SOX4, SRPX, TGFBR2, TM4SF1, TXLNA, TYRP1, WIF1
